Set: MGS1436 Murine newborn hindleg muscle low gestational protein gestational taurine v cont GSE12730
Species: Mus musculus
Database: Enrichr library SysMyo Muscle Gene Sets
Study: GSE12730
Set type: genes differentially expressed in disease samples or models against controls
Resource: http://sys-myo.rhcloud.com/

Down-regulated or lower (165):
Gm20632, Zfp281, Ifitm6, Usp49, AU019823, Adgrb2, Per2, Kcnh2, 5330426L24Rik, Kctd6, Syt13, Tor1aip1, Myef2, Tut7, Aptx, Pald1, Strap, Wdr36, Chmp6, Fam167a, Rasl11b, Traf5, Alpl, Dcaf10, Rspo3,
Ifnar2, Ctnnal1, Zscan18, Fbxl17, S100a1, Med7, Arglu1, Ypel5, Ncbp1, Rbbp7, Trim13, Zfpm2, Rpl12, Foxc1, Tent5a, Drg2, Reep2, Zfp711, Zfp788, Uty, Cul1, Spp1, 2310010J17Rik, Mtcl1, Ercc3,
Paip1, Hunk, Nt5dc1, Tdrd7, Ipo4, Rpl30, Sec22c, Tex16, Zfp423, Ccdc57, Fhod3, Plbd1, Ibsp, Mdk, Hipk3, Ddx3y, Mtr, 1810021B22Rik, Gpc1, Slc9a8, Tor2a, Timm29, Chrac1, Tnni1, Alg10,
Dpy19l4, Arrdc2, Amfr, Myl12b, Cherp, Yipf1, Bzw1, 4833418N02Rik, Zfp326, Cebpd, Vdr, Fbxo17, Smpd4, Snrnp40, Cibar1, Serpine2, Coch, Calml4, Rbsn, Sv2b, Fubp3, Krtdap, Cpe, Mepe, Zfand4,
Clu, Tigd2, Pde3b, Hes6, Mmp9, Dpysl4, Dpyd, Klhl15, Htatip2, Taf9b, Aifm3, RP23-210L10.2, Klhl29, Chi3l1, Brpf1, Elp4, Pgam5, Rpgr, Eaf2, Dcun1d5, Gm22620, Gstcd, Dcaf12l1, Adh1, Nr1d1,
Enpp2, Nnat, Fem1b, Bag6, Dact1, Nelfcd, Zfp748, Snhg6, Bmp8a, Snx10, Ddx24, Crtc2, Sp3, Bmper, Dhx9, Ihh, Phf12, Gnb3, Zfp26, Dhx15, Mideas, Patj, Gk5, Dner, Tmem68,
Snap91, Gm42715, Tmem203, Gm14168, Tbc1d23, Cdc42se2, Hpgd, Usp30, Yipf5, Idnk, Prmt3, Mks1, Lonrf1, Frs2, Gramd1c
